# BD-41-DI77_0.01uM

Organism: Homo sapiens
Source: Harmonizome dataset NIBR DRUG-seq U2OS MoA Box Gene Expression Profiles
Set type: drug perturbation
Association: gene-drug perturbation associations by differential expression of gene following drug perturbation
Measurement: gene expression by RNA-seq

Dose=0.01uM, Harmine, Dual-Specificity Tyrosine-(Y)-Phosphorylation Regulated Kinase 1A (DYRK1A) Inhibitors;CDK2 Inhibitors;CDK5 Inhibitors targeting CDK2, CDK5, DYRK1A (Novartis, 5280953)

Increased expression (9):
- RPL23 (ribosomal protein L23)
- MYL2 (myosin light chain 2)
- C19orf33 (chromosome 19 open reading frame 33)
- MYL6 (myosin light chain 6)
- VAPA (VAMP associated protein A)
- RPLP2 (ribosomal protein lateral stalk subunit P2)
- FAU (FAU ubiquitin like and ribosomal protein S30 fusion)
- ADSL (adenylosuccinate lyase)
- MAPK12 (mitogen-activated protein kinase 12)

Decreased expression (8):
SMTN BCL7B LYPLA2 SUMF2 HMGN4 ANAPC11 ZNF384 TECPR1

Link: https://pubchem.ncbi.nlm.nih.gov/compound/5280953
